Organism: Homo sapiens
Source: Enrichr library HDSigDB Human 2021
Set type: gene signatures collected for Huntington's disease research
Resource: https://www.hdinhd.org/

Genes (10):
- CREBBP (CREB binding lysine acetyltransferase)
- EP300 (EP300 lysine acetyltransferase)
- NEIL1 (nei like DNA glycosylase 1)
- NEIL2 (nei like DNA glycosylase 2)
- NEIL3 (nei like DNA glycosylase 3)
- NTHL1 (nth like DNA glycosylase 1)
- OGG1 (8-oxoguanine DNA glycosylase)
- SMUG1 (single-strand-selective monofunctional uracil-DNA glycosylase 1)
- TDG (thymine DNA glycosylase)
- UNG (uracil DNA glycosylase)

Set: Base Excision Repair Step1: DNA Base Repair Initiation And Excision CHDI110
